Organism: Mus musculus
Source: Enrichr library RNA-Seq Disease Gene and Drug Signatures from GEO
Set type: genes differentially expressed between conditions of a GEO RNA-seq study
Resource: http://www.ncbi.nlm.nih.gov/geo/

Up-regulated or higher (499):
Atxn7, Pan2, Clstn1, Ddx39b, Hexa, Atp8a2, Cst7, Mnt, Trim30a, Lag3, Unc93b1, Grn, Cacna1d, Nsd1, Fnip2, Sh2d6, Lgals3bp, Rbm25, Hdac5, Slx1b, Eprs1, Rbm3, Pecam1, Gsap, Cul9,
Slc38a1, Cd68, Rpl13a, Msn, Tent5c, Ucp2, mt-Nd3, Cpd, Sin3a, Gns, Vps35l, Abcc5, Frrs1, Nes, Nfkbiz, Csf3r, Adamts16, mt-Nd4, Anapc15, Dync1h1, Setd3, Cdk6, Sfswap, Parp12, Rrbp1,
Fhl3, Pfkfb3, Pip5k1c, Pld4, Gusb, Nrp1, Gm38356, Ptbp1, Pdk1, Slc38a12, Ndrg2, C1qb, Dnajc13, H2-D1, Gab2, Naip6, Eif4a1, Mafg, Comt, Rbm39, Rps25, Man2a2, Arsb, Rasgrp3, Ctsl,
Gvin1, Slc23a2, Timp2, Sema4d, Fnbp4, Lat2, Slc11a1, Adipor1, Etl4, Uap1l1, Csf1r, Irf8, Sdc3, Kif13b, Tagap, Mllt10, Nlk, Erp29, Naga, Tatdn2, Il6st, Rgl2, Dnmt3a, Npc2, Rpl10,
Spns1, Fus, Kcnma1, Mtrnr2l7, Rpl10a, Rpl10a-ps1, Ddx60, Abca3, Gvin-ps4, Srsf11, Pkm, Myc, Rpl37a, Smarcc2, Chd7, Fmn1, Ambra1, Nckap1l, Rubcnl, Atp9b, Skic2, Znfx1, Vps13b, Asph, Hivep3, Plod3,
Psme1, Kcnj2, Herc2, Tmem132a, Clip1, Tyrobp, Naip2, Csf2ra, Pik3cd, Dock6, Plxnb2, Itgax, Smap2, Nfam1, Plekho1, Cep85, Ints6l, Capn3, Sipa1l2, Rpl18a, Pyroxd2, Zswim8, mt-Cytb, Dgkd, Ewsr1,
Rapgef1, Plek, Slc15a3, Mms19, Axl, Rps24, Mertk, Itgb3, Sec31a, Rps27, Dop1b, Inppl1, Numb, Itga5, Gm15427, Myo5a, Atp6v0b, Abca1, Anxa3, Zbp1, Eno1, Apobec3, Cd180, Anapc1, Nf1,
Slfn5, Rplp2, Ppard, C3ar1, Rbck1, Sh3bp2, Ctsd, Chn2, Plekhm3, Mrc2, Ighm, Plgrkt, 9930111J21Rik1, Slc25a25, Zfp263, Tmem268, Zfp704, Prpf38b, Mast4, Trmt1, Trpm2, Son, Cd83, Eef2, Colgalt1,
Wdr81, Eif2ak2, Fmnl3, Napa, Kif21b, Larp1, Bptf, Cyth4, Gvin2, Unk, H2-K1, Sema4g, Gvin4, Tgfbr2, Mlxipl, Tcf25, Slc38a10, Uggt1, Dgkz, Rpl6, Hexb, Herc6, Fth1, Tnfrsf1b, Wdfy4,
Itpripl2, Odf2, Kif5a, Ccdc88b, Fyb1, Baiap2l2, Ap3d1, Lyn, Sf3b2, Igf1, Syngr1, Canx, Gtpbp2, Rnf213, Inpp5d, Ly9, Tubgcp6, Luc7l3, Ptgs1, Dpy19l4, Rps15, Cst3, Ppp1r12c, Bhlhe41, Cadm1,
Trafd1, Tmcc3, Ferry3, Slc25a3, Cacna1a, Myo1f, Cln3, Il4i1, Iars1, Apoe, Gnptab, Mef2c, Trak1, Usp36, Fgd2, Mx1, Safb2, B2m, Ptchd1, Speg, Lamp1, Ctsa, Rasa4, RP23-296K6, Rpl13,
Serpine2, Stat1, Nfatc2, AF529169, Fermt3, Elf2, mt-Co3, Usp12, Rps15a, Helz2, Lgals9, Tsc1, Tns3, Camk2n1, Ddx17, Birc6, Trim30d, AW822252, Spag9, Gvin-ps2, H2-Q7, Dclre1c, Ski, Nup214, Cd81,
Dhx57, Klhl6, Gm15500, Pign, Uba52, Synj2, Lilrb4a, Pld3, Ctnnd1, Hif1a, Slc6a6, Cabin1, Nav3, mt-Co2, Tbc1d22a, Pabpc1, Sh2b1, Rasa3, Mknk1, Mfsd12, Csf2rb2, Ppfia4, Cflar, Rpsa, Ppcdc,
Chd3, Kansl1, Tns1, Aplp2, Mapk14, Rptor, Man1c1, Eif2ak4, Ccdc9, Cmtr1, Pcnx1, Slc29a3, Ptpn6, Arhgap17, Amz1, Htt, Gcnt2, Huwe1, Ankfy1, Tecpr1, Actr1b, Iffo1, Arhgdia, Tyk2, Psap,
Rrp1, Arid1b, Tbxas1, Tcirg1, Extl3, Tap1, Parp14, Apbb2, Tardbp, Gfm2, Lrrc8a, Etv5, Plxdc2, Oasl2, mt-Nd1, Csf1, Chd4, Cd33, Tbc1d17, Hspa4, Rack1, Shank1, Abcd1, Akt3, Abhd12,
Cdc42bpb, Pgd, mt-Co1, Rreb1, Atp1a3, Arap2, Srsf2, Trim24, Itgb5, Rpl3, Nisch, Nop14, Snx29, Ctss, Srrm1, Oas2, mt-Nd6, Arhgap25, Gnas, Frmd4b, Ank, Anapc5, Clcf1, Eya4, Zc3h4,
Nfe2l2, Gigyf2, Ddi2, Dhx15, Ly6e, Ik, Ftl1, Tln2, Socs6, Lacc1, Sap25, Gas6, Sp110, Sp100, Ubn1, Pnpla7, Lrp1, Vps13c, Sirpa, Szt2, Usp8, Myo1e, Rpl21, Zcchc8, Lair1,
Vsir, Fes, Man2b1, Ccnl2, Phkg1, Nsd2, Zfyve26, Polr1a, Bms1, Arhgap22, Luc7l2, Vps33a, Fcrl2, Tpm3, Rpl41, Csnk1e, Sh2d3c, Marf1, Arpc4, Cyfip1, Stox2, mt-Nd2, Ctsz, mt-Nd5, Eef1a1,
Sbf1, Acaca, Myo9b, Efr3b, Dst, AI607873, Ly86, Mpeg1, Eif4a2, Mroh1, C1qa, Cd300c2, Stat2, Phka2, Trim25, Abca2, Plekhh2, Irag2, Srek1, Nlrc5, Wsb1, Rgs10, Gapdh, Uba7, Tbc1d8,
Adar, Dock2, Spata13, Ifi204, Clcn7, Fau, Cant1, Coro1a, Camk1, Camk2d, Mtx3, Eeig2, Trem2, Sowahc, Eif5b, Plekhm2, Mgrn1, Slfn8, Hps4, Rai1, Thy1, Ctsb, Wdfy1

Down-regulated or lower (498):
Capza2, mt-Atp6, Macf1, Ccr2, Mndal, Ccar1, Sipa1l1, Mtss1, Cyb5r4, Ralgps1, Hsp90b1, Apbb1ip, Olfml3, Dip2b, Mia2, Krit1, Rere, Gatad2b, Ica1l, Slc16a6, Gm45038, Slk, Tpr, Lgmn, Smad1,
Ecscr, Vps13a, Il17ra, Atrx, Kmt2c, Ocrl, Stab1, GM10801, Nopchap1, Exoc6, Zfp748, Ceacam1, Abl1, Dusp11, Tulp1, Ash1l, Ssbp2, S100a9, Cpe, Cfh, H2-Eb1, Zfp182, Lcorl, Nckap5l, Mxd1,
Arid2, Scoc, Lpar6, Akna, Ktn1, Crebbp, Rasgrp4, Cep290, Bmp2k, Tle3, Glul, Washc4, Brd10, Gm42669, Cbl, Fryl, Il7r, Xrn1, Tspan18, Gm17131, Plxna4, Bicra, Mtdh, Celf2, Snrnp70,
Rock2, Kdm6b, Bin2, Maf, Zbed6, Ltf, GM10721, Stag2, Ppp1r12a, Med12l, Casp8, Arhgap11a, Gm44578, Tmem87a, Eef2k, Kmt2a, Setd2, GM20678, Map4, Pikfyve, Zfp329, Adgrg1, Picalm, Agps, GM10720,
Qki, Rlim, Parp8, Sycp1, Arhgap5, Lcp1, Phf3, Tbc1d9, Mbtd1, Smc3, Gtf2h2, Ngp, Zfc3h1, Zmym5, Kdm7a, Pag1, Nlrp1c-ps, GM21750, Klf7, Zc3h7a, Gm37515, Pbrm1, Dlc1, Zeb2, Gal3st4,
Zfp638, Selplg, Mvb12b, Pid1, Ptpre, Rlf, GM17535, Cep350, Setd1b, Zmiz1, Cep68, Mxd4, Nufip2, Gm21092, Top1, Ndufb2, Arhgap39, Frmd4a, Trim65, Marcks, Entpd1, Nlrp1b, Ubn2, Laptm5, Myo18b,
Itga9, Pdlim5, AC132444, Slc7a8, Cntrl, Tab2, Zfp280d, Matr3, Clk1, Dennd1c, Psg16, Klf3, Pnisr, Gxylt1, Rhoh, Rasa1, Epb41l2, Prkca, Itsn2, Snap23, Kif2a, GM10715, Fbxl3, GM17555, Smarca4,
Actb, Tgfbr1, Gm37102, Arid4a, Rock1, Nrip1, Csmd3, Fam91a1, Zfp229, Sort1, AC182748, Atf7ip, Smchd1, Aftph, Dmtf1, Ophn1, 9930111J21Rik2, Dnaja1, Kctd12, Top2b, Pias4, Mgat4a, Dock4, Abcc3, Lyz2,
Hnrnpu, Bank1, H2-Aa, Sh3bp1, Psmc2, Gmip, Elmo1, Ranbp10, Tpp2, Cep192, Rbm5, Lars2, Nipbl, Fgd4, Gnai2, Cux1, Mark2, Gpatch8, GM10718, Zbtb20, Slfn4, Sparc, Mafb, Tnfrsf21, Wnk1,
Fubp1, Saa3, Gm4631, Pld1, Usp24, Srrm2, Acad9, R3hdm1, Gdi1, Nemf, Fgfr1op2, Arid4b, Erbin, Ubap2l, Suco, Zfp292, Arid3b, Slc25a37, Dapp1, Pibf1, Dennd4a, Filip1l, Creb1, Fer, Evi5,
Herc1, Diaph2, Apc, Papola, Gm29216, Mycbp2, Cpa6, Gprasp1, Aff1, Slc43a2, Tbck, Taok1, Slco2b1, Scaf4, GM10719, Snhg11, Ttc7, Tcf20, Wdr44, Rb1cc1, Pnn, Fcho2, Il16, Ranbp2, Kif5b,
Mmachc, Zfp62, 5730480H06Rik, Prkd3, Zcchc7, Xpr1, Arl4c, Ccdc171, Rab3il1, Ep300, Zfp106, Far1, Tgs1, Pik3c2a, Nav2, Nhsl2, Golm1, Usp34, Ssh2, Irgm2, Zfp715, Serinc3, Noct, Tmem87b, Svil,
Zc3h11a, Zfp619, Ppp6r3, Hexd, Hspa8, Prrc2c, GM10717, Nbeal2, Tnks2, Ncor1, Nfat5, Zfp451, Arhgap12, Akap13, Rad50, Gm43960, Slmap, Sall1, Rbm6, Ino80d, Specc1, Baz2b, Gm9964, Bcor, mt-Nd4l,
Pten, Pmepa1, Mrpl48, Ankrd17, Wac, Ciz1, Tacc1, Syvn1, Sipa1l3, Ubc, Hsp90ab1, Ift80, AC149090, Mfap3, Spaca6, Arhgef1, GM11168, Asxl2, Dock8, Bltp2, Zfp36l2, Chd9, GM21833, Zfp397, Trim33,
Cltc, Itgam, Sik2, Reps1, Dmxl1, Atad2b, Itprid2, Gcc2, Kat6a, Dock11, Lpin2, Cd53, Prr14l, Cfap74, Ifi203, Luzp1, Peak1, Golga4, Hook3, Zfp335, Akap8, Gm42857, G3bp2, Akap9, Fchsd2,
Mier1, Zmym2, Sema6d, Zfp710, Rgs2, Gm42927, Med13, U2surp, Dock10, Pde4b, Plekhn1, Gm3739, Rabep1, Rtn3, Resf1, Prrc2a, Bclaf1, Cdk12, Ccdc93, Mbnl1, Git2, H2-Ab1, Rnpc3, BC035044, Kmt2e,
Zbtb18, Vps37a, S100a8, Il6ra, Cx3cr1, Ankhd1, Tmsb4x, Morc3, Tut4, Crybb1, Mrc1, N4bp2l2, Chek2, Psme2b, Sgk3, Gm17132, Adap2, Jpt2, Pde3b, A330044P14RIK, Tppp, Snx5, Pdzd8, Mdm4, I830077J02Rik,
Pnp, GM10722, Tanc2, Hmgb1-ps5, Emsy, Helz, Samhd1, Ddx6, Rb1, Gm44715, Tmem119, Txnip, GM10800, Gm28035, Cep170, P2ry12, Grk2, Nbeal1, Zfp866, Gm42718, Cd47, Pik3r1, Caps2, Leng8, BC005561,
Zfhx3, Tjp1, Ahnak, Mtcl2, Kcnd1, Srgap2, Jmjd1c, Sptan1, Pik3r5, Styk1, Dennd1b, Myh9, GM21962, Gab1, Zscan26, Fry, Gm43540, Pacsin2, GM21738, Ivns1abp, Smg1, Rin3, Itpr2, Maml3, Stard9,
Hddc3, Sdccag8, Mef2a, Arid1a, Itch, Gm21244, Rfx7, Cnot1, Abca9, GM21897, Cd74, Tmcc1, Spen, Card6, Gm43498, Ythdf3, Smc1a, Thoc2, Zkscan3, Fam229b, Gm42785, Zfp207, Tasor2

Set: PS2APP Microglia Transgenic 7 months GSE75431
Study: GSE75431
